Organism: Homo sapiens
Source: Enrichr library LINCS L1000 Chem Pert
Set type: genes differentially expressed after treatment with a drug or compound
Resource: https://clue.io/

Up-regulated or higher (31):
- WNT5A (Wnt family member 5A)
- VTCN1 (V-set domain containing T cell activation inhibitor 1)
- IFITM2 (interferon induced transmembrane protein 2)
- ODAM (odontogenic, ameloblast associated)
- LTB (lymphotoxin beta)
- ABHD4 (abhydrolase domain containing 4, N-acyl phospholipase B)
- BHLHE40 (basic helix-loop-helix family member e40)
- DHRS2 (dehydrogenase/reductase 2)
- FXR1 (FMR1 autosomal homolog 1)
- LTF (lactotransferrin)
- RNASE4 (ribonuclease A family member 4)
- LOX (lysyl oxidase)
- PCMTD2 (protein-L-isoaspartate (D-aspartate) O-methyltransferase domain containing 2)
- TCF4 (transcription factor 4)
- SCUBE2 (signal peptide, CUB domain and EGF like domain containing 2)
- CFB (complement factor B)
- CXCR4 (C-X-C motif chemokine receptor 4)
- MEIS2 (Meis homeobox 2)
- IKZF1 (IKAROS family zinc finger 1)
- TXNIP (thioredoxin interacting protein)
- COL4A2 (collagen type IV alpha 2 chain)
- SLC7A8 (solute carrier family 7 member 8)
- SYNE2 (spectrin repeat containing nuclear envelope protein 2)
- PTGS1 (prostaglandin-endoperoxide synthase 1)
- NREP (neuronal regeneration related protein)
- ATP1B1 (ATPase Na+/K+ transporting subunit beta 1)
- RBPMS (RNA binding protein, mRNA processing factor)
- LYZ (lysozyme)
- NRIP1 (nuclear receptor interacting protein 1)
- SOX4 (SRY-box transcription factor 4)
- ACKR3 (atypical chemokine receptor 3)

Down-regulated or lower (36):
CEACAM5, PNMA1, ADORA2B, FHL1, VIPR1, KPNA2, ANXA1, TFRC, CDCP1, EIF5, PCDH9, HBEGF, ID1, KYNU, SFN, CDC25B, NOP56, KRT81, CBX6, PTGDS, KRT18, CDC42SE1, CCNB1, CD36, GLIPR1,
RPL38, CNN3, PRNP, ADRB2, RPS11, CDC25A, S100A8, CEACAM6, FASTKD5, RRM2, CORO1C

Gene list: LJP006 MCF7 3H-AZD-8055-0.12
